# BRD-K72414522_AZD-5438_A549_24_h_1.11_um

Organism: Homo sapiens
Source: Harmonizome dataset LINCS L1000 CMAP Signatures of Differentially Expressed Genes for Small Molecules
Set type: small molecule perturbation
Association: gene-small molecule associations by differential expression of gene following small molecule perturbation
Measurement: gene expression by L1000 assay

Increased expression (64):
1060P11.3, ADCY3, APP, ARL4C, C3, CCL2, CCL20, CDC25A, CFB, CLNS1A, CYB561, DUSP7, EFNB2, EXOSC4, FHL2, FOSL1, GATA2, GATA6, GFUS, GPC3, GUCY1A1, HEBP1, HLA-DQB1, HSPA1A, IL32,
IMPDH2, KRT18, LGALS3BP, LRIG1, LTF, MMP7, MOCOS, MRPS30, MYH10, NOLC1, NSMF, NUP210, P4HTM, PFKL, PIK3R1, PLEKHJ1, PLTP, PPIF, PRDX2, PRKACB, PRKCH, PRR7, RBM34, RBP1, SDC4,
SEL1L3, SERPINA1, SERPINA3, SLC12A8, SLC16A1, SLC1A4, SLC39A8, SMCO4, TLCD3A, TMEM97, TSPAN3, TTC3, UCHL5, VCAM1

Decreased expression (142):
ADI1, AKR1C1, AMOTL2, ANXA1, APOD, ARG1, ARL6IP1, ASPM, ATF5, AURKA, AZGP1, BIRC5, BLOC1S1, BNIP3L, BRD8, BTG1, BUB1, C6orf62, CAV1, CCNA2, CCNB2, CCNF, CCNG2, CD24, CD59,
CDC20, CDC25C, CDCA3, CDKN1B, CENPA, CENPE, CENPF, CEP15, CFLAR, CITED2, COL1A2, COL5A2, COX7B, CSGALNACT1, CTDSP2, CXCL12, DBI, DDX3Y, DEPDC1, DLGAP5, ETV1, FAM13A, FST, GABBR2, GADD45B,
GATM, GGH, GPM6A, GPR37, GPSM2, GPX3, GRB14, H2AC6, HAL, HBP1, HERPUD1, HMGB2, HMGB3, HMMR, HOPX, HOXB7, HOXC6, ID2, ID4, IER2, IFIT1, INHBB, JARID2, JUP, KCNJ16,
KDM3A, KIF18A, KIF20A, KIF4A, KPNA2, KRT15, KRT5, LITAF, LPAR6, MGLL, MGST3, MKI67, MPC2, NCAPD2, NDC80, NEFH, NFIB, NLRP2, NUSAP1, PAIP1, PDCD4, PDE4B, PEG10, PLIN2, PLK1,
PLPP3, PNRC1, PON3, PRC1, PSRC1, PTPRZ1, PTTG1, PXDN, RAD21, RB1CC1, RGCC, RGS1, S100A7, S100P, SELENOP, SH3GL2, SKAP2, SKP1, SLC38A2, SMC4, SNAP25, SPAG5, SPARCL1, SPINK5, SQOR,
STMN1, TCF4, TFAP2C, TFPI, TMEM50A, TMSB15A, TMT1A, TOP2A, TPM1, TPX2, TRIB3, TTK, TUBA1A, UGP2, VAMP8, WDTC1, YPEL5
